# ROCK1 knockdown 96h HEPG2

Organism: Homo sapiens
Source: Enrichr library L1000 Kinase and GPCR Perturbations
Set type: genes differentially expressed after knockdown, knockout, mutation or overexpression of the named gene
Resource: https://clue.io/

Up-regulated or higher (300):
SSTR3, RPL23AP7, RAPGEF5, GPR4, TTPA, OPN1SW, QTGAL, H4C7, WSCD2, SLC13A4, WIZ, RCVRN, CLDN11, HNRNPU, KCTD17, LPO, FBXW10B, TBC1D22A, RBM12, PDE4C, ALOX15, EHHADH, CD1D, KCNAB2, CDK20,
ID2, LRRC36, FNDC11, KCNAB1, POU2F2, STRN4, SOX1, ESRRB, BHMT, MBL1P, PDIA2, LMF2, FOXB1, PVT1, CACTIN, PRY, NR1I3, H3-4, BBOX1, KRTAP1-3, GPR173, PFKFB1, ARHGAP25, PLEKHG3, ROS1,
PRMT8, FOXK2, WRNIP1, FAM182B, FARS2, PDGFB, CHD4, LPAR2, FLAD1, INHBC, HLA-DOA, BIRC7, C22orf46P, DNAH3, ERICH1, ALMS1, CDS2, PPY2P, H3C12, SPTBN5, ECE1, MC3R, IKZF1, LOC100131825, CST8,
CDH4, IFNA7, SIN3B, SLC6A13, HNRNPDL, SLC6A12, NEURL1, LPAL2, MASP2, NSUN5P1, ACKR5, AHDC1, E4F1, SCRG1, MIER2, LGALS4, NTN1, FUT6, PLD1, SLC12A4, CHAT, AGPAT4, QPCTL, DNAH6, RAX,
SARDH, BTN2A3P, RGS14, PFKFB2, TRHR, PTCH2, INHA, APOL5, ATPAF2, LINC01711, TRIM22, JMJD4, GPR75, LLGL1, FBXL8, LRRC59, CIITA, TGFB2, TMEM97, SCN8A, LGI1, DNAI4, NUP214, DLGAP2, ADAMTS12,
CYP11B2, TMEM39B, ZNF205-AS1, CNGB1, LOC729164, EDN2, SLC7A4, CARD9, SYNGR4, GPATCH4, SLC25A14, LOC220077, TFCP2L1, OR5I1, ERN1, HIF3A, CAMK1G, CTIF, ME2, CIB2, OR7A17, MED25, ENGASE, APOF, IL9R,
TRAPPC6A, ZNF589, KIF1A, CCDC71, SRD5A2, DPF1, AVPR1A, MYH3, DRC8, PRKN, SLCO1A2, ZWILCH, CSGALNACT1, EIF3L, GAS8-AS1, PPP1R37, CPT2, SOX2, TSNAXIP1, DOC2A, LILRA1, TMEM184B, RGR, PSG7, FGFR2,
SPN, DNAI1, SMPD2, PDE5A, DGLUCY, PYGM, BAZ2A, OGA, MPPED1, HCG9, FBL, TYROBP, ZNF500, IFNA21, FAM215A, TUB, H3C3, TAAR5, CHN1, CDC7, PRKAR1B, DALRD3, PYGO1, ATXN8OS, GRHPR,
RPL7, TBC1D8B, NEU3, LRRC23, NR1H4, SERINC1, GPRC5D, CSF2RA, ARVCF, HGH1, PCDHGA8, TCP10L, LIPA, AKR1C4, EFCAB6, SMG6, PLA2G6, CACNA2D3, RIBC2, CHST10, LLPH, TMEM212, MEOX2, KLHL2, VSX1,
FFAR3, OBP2A, OR7E47P, GRIP2, GJB4, TRIM26, GNAO1, CACNA1I, PHC3, ZKSCAN7, KDM5A, CREBBP, MAOB, NBN, VPS50, IGSF6, ATP11A, ELN, ADCY2, FLJ11292, ZCWPW1, AP3S1, PLEK, ASMT, ZNF528,
NEK11, THRA, ACADSB, MAPK11, RALGDS, CBR3, FOS, TTLL12, INSL3, FOXL1, OR2S2, KRT38, ABCC6, KRTAP5-8, MAP3K11, GOLGA2P5, AFF2, WDR73, FGD2, YTHDF1, RAB11B, H2AX, ZSCAN26, GSTA1, MASP1,
SOX5, P2RX2, IKZF4, MYT1, PLPPR3, MC2R, SLC27A2, SERP1, MAN2B2, TREX2, HDLBP, DENND4B, SYT12, LTB4R2, SPTB, BIRC3, SARS2, SMAD9, PLAAT4, CYTH4, KDM4A, PSKH1, ACOT7, MAP2K5, GCKR

Down-regulated or lower (300):
TRAPPC3 CRYGB ARHGEF11 ZC4H2 ARL6IP5 CLSTN1 RAI1 TRMO ME3 YBX3 HSP90B1 CCL24 CENPA GPSM3 CPS1-IT1 TIMP4 ACVR1B MED27 PNN SRC PDCL TBL3 MRPL52 CCDC59 PPCS
SVIL EML1 MANF PDE3B GID4 PABPN1 GSTT2 MUC3A NPEPL1 NSD3 AURKA MPP1 RASSF8 ONECUT2 SEL1L RNF146 ARHGEF5 PLIN2 NUDT1 POLR1F SEC13 DOCK6 H2BC11 ZNF197 DDX27
SEC23A POP1 SLC11A2 ITK ZCCHC14 C13ORF41 E2F6 ZNF79 ZHX3 RAB22A HEG1 VWA8 SAA3P PKN2 TNKS BORCS8 GCNT4 UBE3C PPP4R2 BPNT2 ZNF280A SOX4 RAB4A FSTL4 DNAJC3
CYP1A1 ZNF155 LOC399491 NPTXR HEXA CAPN11 RPLP1 ARL8B TMEM80 RPL29 YARS1 PATJ ASXL1 KCNH2 LIG4 APOBEC3F PCBD1 MRPS11 SYT13 TLL2 CUL5 COPS8 MAP1LC3B RPS7 MFSD12
ATOSB MYO1A IRS2 CREBZF ZNF45 GPRIN2 LOC100129361 PLPPR2 TARDBP FASTK MS4A5 MNMIP1 RFXAP DCHS2 CIDEC NDRG3 MRM1 SNX11 ATF7IP2 COA4 POP5 ZNF460 ABCA11P HMGB1 ZBTB14
UTP14A DCAKD SLC25A40 DNAJC9 ARID3A JPH2 SEC22A ZNF440 TLCD3A MOGS PCMT1 NXT1 GMPPB ZNF177 CYP24A1 AEN MARK3 COA1 CHRNB1 KRT23 STX16 PEAK1 EXOC6B CSF2 TASOR2
ACSL6 ZNF510 B4GALT1 ZXDB PPP1CA DNAJC22 NXF1 LGALS1 ITGB4 SLC6A20 HSF2BP GDF15 TEP1 SLC4A8 DUS4L GTSE1 PPIB FXYD5 ITSN2 SLC7A7 NES H4C6 SPSB1 MTSS2 BLK
PHF7 CDK13 SH3PXD2A LUC7L CEBPB CABP2 BANP VPS4A CNIH1 CHMP4A ANP32B SUPT20H MCMBP TMED9 NIPA2 RPS16 POLDIP3 FAF1 SEPHS1 PLK4 CRYAA DTNB HIPK3 RPL11 SSTR1
C8orf44 PREB AURKAIP1 MTCL2 NDST1 PFN2 ZNF274 DDX28 NRDE2 F12 CRYBA2 DAP3 RITA1 GCNT2 ATXN7L1 GUCA1B STK17B YES1 SETD2 ENTPD2 TUBAL3 PPP2R3C TICAM1 ST8SIA2 KPNA1
PCYT1B ZNF41 TRAPPC10 NIF3L1 ARHGEF2 UBFD1 TPO PRKCA SLC35F2 XYLB RBM28 IL4 DAG1 PTBP1 ALOXE3 CYP2U1 PPIH TRIP4 ZFPL1 TRD MTX2 CCDC85B TMED3 MSRB2 COG2
OTUD7B OCLM RORB CSNK1A1 MLYCD GREB1L SLC9A6 ARHGEF18 PACC1 SMARCA5 CCDC28B OXA1L LEF1 VAPB HTR1D GOSR2 CLCC1 RCAN3 ANXA7 UPK1A ABCA12 METTL17 COX8A H3C1 TONSL
CHRNA6 CYLC1 ARHGEF10 MYG1 TNFRSF8 LRRC61 PODXL PRKRIP1 TACC2 FOSL1 VOPP1 THOP1 INSL6 DCPS NFKBIE REV3L SLC2A4 ATP8A2 RPS10 OR12D2 H2BC15 TMEM134 RNLS TAF4 PDIA4
